# dilazep-3665

Organism: Homo sapiens
Source: Harmonizome dataset CMAP Signatures of Differentially Expressed Genes for Small Molecules
Set type: small molecule perturbation
Association: gene-small molecule associations by differential expression of gene following small molecule perturbation
Measurement: gene expression by microarray

Increased expression (99):
PTPN22, SLITRK3, ZXDB, SLC5A1, CLIC5, TRIM29, SPRR2B, BMP7, MC2R, CYBA, GNB3, PIK3IP1, MYO7B, C8A, AMH, KIAA0319L, TSPOAP1, TNFSF4, REC8, ADAM23, ZNF407, LRRC15, SNAPC5, GNG13, MFAP3L,
SDHB, TXK, FXYD1, BAAT, PATJ, CSNK1G1, LYRM9, TESMIN, SPEF1, LRRC17, CSF2RB, ATP10B, MLLT10, TK2, DNPH1, GAS7, QPCT, IFNA1, IL1A, ALOX12, PROX1, VPS50, MUC3B, CFAP45, MAPK8IP3,
IQGAP2, RPS4Y1, TPP1, SYNJ2, AQP3, HAPLN1, PPIL2, ADAMTS5, GAP43, NCAM1, TAPBP, COL9A3, FSCN3, AFF2, CCL16, PGAP3, H3-4, CHRNA2, PIK3R5, PDLIM3, SYT11, EPS8L1, ALDOB, PIP, RABEP2,
ODAD2, LDHC, SCN3B, CACNG3, TTC38, GSTT4, ECE1, ITM2A, KANK1, PTGDR2, RUNX1, MTCL2, RSU1, RGSL1, THY1, RPL18, OMG, TRIM3, CCL27, MC5R, TTLL3, MNMIP1, TLR5, VIPR1

Decreased expression (98):
- ACKR3 (atypical chemokine receptor 3)
- ADAP2 (ArfGAP with dual PH domains 2)
- AMIGO2 (adhesion molecule with Ig like domain 2)
- ARHGEF28 (Rho guanine nucleotide exchange factor 28)
- ASPSCR1 (ASPSCR1 tether for SLC2A4, UBX domain containing)
- B3GNT3 (UDP-GlcNAc:betaGal beta-1,3-N-acetylglucosaminyltransferase 3)
- BIRC3 (baculoviral IAP repeat containing 3)
- CA9 (carbonic anhydrase 9)
- CADPS2 (calcium dependent secretion activator 2)
- CAND2 (cullin associated and neddylation dissociated 2 (putative))
- CAPN15 (calpain 15)
- CBX8 (chromobox 8)
- CCDC106 (coiled-coil domain containing 106)
- CHMP6 (charged multivesicular body protein 6)
- CMKLR2 (chemerin chemokine-like receptor 2)
- CNNM1 (cyclin and CBS domain divalent metal cation transport mediator 1)
- COBL (cordon-bleu WH2 repeat protein)
- CORO1A (coronin 1A)
- CWF19L1 (CWF19 like cell cycle control factor 1)
- CXCL1 (C-X-C motif chemokine ligand 1)
- CXCL6 (C-X-C motif chemokine ligand 6)
- DHRS9 (dehydrogenase/reductase 9)
- DIO3 (iodothyronine deiodinase 3)
- EDEM1 (ER degradation enhancing alpha-mannosidase like protein 1)
- EFNA3 (ephrin A3)
- ENOX1 (ecto-NOX disulfide-thiol exchanger 1)
- EPHA4 (EPH receptor A4)
- FAM50B (family with sequence similarity 50 member B)
- GAL3ST4 (galactose-3-O-sulfotransferase 4)
- GALK1 (galactokinase 1)
- GBX2 (gastrulation brain homeobox 2)
- GJC1 (gap junction protein gamma 1)
- GPRASP1 (G protein-coupled receptor associated sorting protein 1)
- HAS2 (hyaluronan synthase 2)
- HIVEP3 (HIVEP zinc finger 3)
- HROB (homologous recombination factor with OB-fold)
- HSD17B2 (hydroxysteroid 17-beta dehydrogenase 2)
- IL17RB (interleukin 17 receptor B)
- IL33 (interleukin 33)
- IL6 (interleukin 6)
- IL7R (interleukin 7 receptor)
- JHY (junctional cadherin complex regulator)
- KRT15 (keratin 15)
- LHX6 (LIM homeobox 6)
- LRRC61 (leucine rich repeat containing 61)
- LYL1 (LYL1 basic helix-loop-helix family member)
- LYPD3 (LY6/PLAUR domain containing 3)
- MAL (mal, T cell differentiation protein (MAL blood group))
- MEIS3P1 (Meis homeobox 3 pseudogene 1)
- MFHAS1 (multifunctional ROCO family signaling regulator 1)
- MGAT4A (alpha-1,3-mannosyl-glycoprotein 4-beta-N-acetylglucosaminyltransferase A)
- MINDY3 (MINDY lysine 48 deubiquitinase 3)
- MLYCD (malonyl-CoA decarboxylase)
- MMP3 (matrix metallopeptidase 3)
- MRM1 (mitochondrial rRNA methyltransferase 1)
- MT1M (metallothionein 1M)
- NFE2L3 (NFE2 like bZIP transcription factor 3)
- NFKBIL1 (NFKB inhibitor like 1)
- NOL6 (nucleolar protein 6)
- NSMAF (neutral sphingomyelinase activation associated factor)
- OSGIN1 (oxidative stress induced growth inhibitor 1)
- POLM (DNA polymerase mu)
- PRPH (peripherin)
- PTGS2 (prostaglandin-endoperoxide synthase 2)
- PTHLH (parathyroid hormone like hormone)
- PTPN9 (protein tyrosine phosphatase non-receptor type 9)
- RHOBTB1 (Rho related BTB domain containing 1)
- RIPPLY3 (ripply transcriptional repressor 3)
- RNF146 (ring finger protein 146)
- RNF31 (ring finger protein 31)
- RPA4 (replication protein A4)
- RPL13P5 (ribosomal protein L13 pseudogene 5)
- RPP25 (ribonuclease P/MRP subunit p25)
- SCARA3 (scavenger receptor class A member 3)
- SEMA3A (semaphorin 3A)
- SERPINB2 (serpin family B member 2)
- SERPINH1 (serpin family H member 1)
- SH3TC1 (SH3 domain and tetratricopeptide repeats 1)
- SLC9A8 (solute carrier family 9 member A8)
- SLITRK5 (SLIT and NTRK like family member 5)
- SMO (smoothened, frizzled class receptor)
- SMUG1 (single-strand-selective monofunctional uracil-DNA glycosylase 1)
- TFCP2L1 (transcription factor CP2 like 1)
- TLR2 (toll like receptor 2)
- TMEM121 (transmembrane protein 121)
- TMEM209 (transmembrane protein 209)
- TMEM40 (transmembrane protein 40)
- TPST2 (tyrosylprotein sulfotransferase 2)
- TSKU (tsukushi, small leucine rich proteoglycan)
- UNC93B1 (unc-93B1 regulator of TLR signaling)
- WDR4 (WDR4 tRNA N7-guanosine methyltransferase non-catalytic subunit)
- WNT7A (Wnt family member 7A)
- ZNF215 (zinc finger protein 215)
- ZNF350 (zinc finger protein 350)
- ZNF510 (zinc finger protein 510)
- ZNF675 (zinc finger protein 675)
- ZNF76 (zinc finger protein 76)
- ZNF768 (zinc finger protein 768)
